CPC006 PL21 6H-dl-pdmp-64.0
Homo sapiens, Enrichr library LINCS L1000 Chem Pert

Set type: genes differentially expressed after treatment with a drug or compound
Resource: https://clue.io/

Up-regulated or higher (113):
PTPRJ, CALY, TRIB3, FAM53C, CBLL1, TRIM13, ZSWIM1, LSM14A, ATN1, P4HA2, SRC, CLEC4A, CDHR1, NR4A3, HUNK, HMOX1, PPIA, COMMD4, C5, ERLIN1, GYS1, ZWINT, KRT5, PPFIBP1, FBXO9,
CDH3, CEP104, EMX1, CTRB2, NTRK2, MYC, EFNB2, H2BC8, GYG2, DTNA, TAF1A, CCL25, COL8A2, IFT81, MARS1, ABCC8, MSX1, DLGAP2, ABR, GRID2, FBXL12, HAVCR1, KIAA0753, JUN, NOX4,
ADH5, CALU, CAPRIN1, TPI1, CRIM1, COCH, PPP6R1, BTF3P11, VWA7, ERG28, C2CD2L, CDC14A, DLEC1, STX1A, ASRGL1, CEP76, DYSF, ADSL, IL6ST, NR0B1, NR0B2, TBC1D1, SZRD1, SHB, HUS1,
ELSPBP1, H2BC4, DNTTIP2, TUBB6, ABCC6, TJAP1, TCP11L1, PPIG, APOL5, SNAPC3, RAD50, SLC29A1, NR1H2, ELP3, GNB5, PLSCR2, MAPK1IP1L, ODR4, AAK1, PPP2R5D, DYRK2, EMCN, PODXL, ANK1, EI24,
LAMP2, SNCA, DTL, ELF5, MNAT1, GRHPR, C2CD5, COL1A2, DCTD, SPAG4, CLCA1, OSM, CCND2

Down-regulated or lower (60):
ABHD2, AP1M2, APOA1, APOC4, APOD, ARL1, ARL6IP1, ASGR2, ASH1L, ATP2A3, ATP6V0A1, ATP8B2, ATXN7L1, BBS7, BRCA2, BSPRY, C6orf62, C8A, CCND3, CD320, CENPC, CFLAR, CHMP6, CNOT4, CNPY2,
COA3, COG7, COL11A2, CORIN, DEPDC5, DPP6, DUS4L, EML3, EPHA4, GABRR2, GBE1, GPATCH1, GUCY1A2, HFE, HLA-DPA1, HSPH1, IGHM, IKBKE, ITPR2, L1CAM, L1TD1, MELK, NCK2, NT5DC2, NTRK2,
PIK3R3, PTK2, RAB27A, RGS10, SLC35F6, SMARCC1, ST7, YRDC, ZBTB3, ZSCAN32
